LJP006 SKBR3 24H-JW-7-24-1-1.11
Homo sapiens, Enrichr library LINCS L1000 Chem Pert

Set type: genes differentially expressed after treatment with a drug or compound
Resource: https://clue.io/

Up-regulated or higher (71):
ABCG1, AGR2, AREG, ASMTL, ASPH, BCL2L1, BEX1, CCNG2, CD55, CD9, CEACAM6, CHAC1, CLU, CMAHP, CST3, CTBP2, CYTH1, DRAM1, DUSP4, EIF2AK3, EIF3D, FOXO3, GATAD1, GDF15, GLRX,
GPRC5A, H2AC6, HLA-DQA1, IFI27, IFITM1, IFITM3, IGBP1, IKBKB, ITGB5, LCN2, LDOC1, LGALS3, LGALS3BP, LXN, MAFF, MLPH, MMP9, MVP, NOP53, POLR1D, POLR2L, PRR7, RAP1GAP, REEP5, RPL26,
RPL36, RSL1D1, S100P, SAT1, SCRN1, SDC4, SH3BP4, SLC14A1, SLC67A1, SSBP2, STC1, TALDO1, TNS3, TSC22D1, TSPAN4, TST, TXNIP, VEGFC, VPS51, WDR45, WFDC2

Down-regulated or lower (92):
- AGT (angiotensinogen)
- AK4 (adenylate kinase 4)
- AKR1B10 (aldo-keto reductase family 1 member B10)
- ALDH1A1 (aldehyde dehydrogenase 1 family member A1)
- ALDH7A1 (aldehyde dehydrogenase 7 family member A1)
- ANP32E (acidic nuclear phosphoprotein 32 family member E)
- AURKA (aurora kinase A)
- BAG2 (BAG cochaperone 2)
- BIRC5 (baculoviral IAP repeat containing 5)
- BUB1 (BUB1 mitotic checkpoint serine/threonine kinase)
- CA2 (carbonic anhydrase 2)
- CCNA2 (cyclin A2)
- CCND3 (cyclin D3)
- CD36 (CD36 molecule (CD36 blood group))
- CD83 (CD83 molecule)
- CDC20 (cell division cycle 20)
- CDC25A (cell division cycle 25A)
- CDC42 (cell division cycle 42)
- CDC5L (cell division cycle 5 like)
- CDCA3 (cell division cycle associated 3)
- CDK1 (cyclin dependent kinase 1)
- CDKN2C (cyclin dependent kinase inhibitor 2C)
- CDKN3 (cyclin dependent kinase inhibitor 3)
- CENPA (centromere protein A)
- CFI (complement factor I)
- CHN1 (chimerin 1)
- CKS1B (CDC28 protein kinase regulatory subunit 1B)
- CRABP1 (cellular retinoic acid binding protein 1)
- CRYAB (crystallin alpha B)
- CXCL12 (C-X-C motif chemokine ligand 12)
- CXCL8 (C-X-C motif chemokine ligand 8)
- DLGAP5 (DLG associated protein 5)
- DNM1L (dynamin 1L)
- EBP (EBP cholestenol delta-isomerase)
- ECI2 (enoyl-CoA delta isomerase 2)
- FABP5 (fatty acid binding protein 5)
- FAM20B (FAM20B glycosaminoglycan xylosylkinase)
- FDFT1 (farnesyl-diphosphate farnesyltransferase 1)
- FGFR3 (fibroblast growth factor receptor 3)
- FRZB (frizzled related protein)
- GAL (galanin and GMAP prepropeptide)
- GLIPR1 (GLI pathogenesis related 1)
- GPM6B (glycoprotein M6B)
- GUCY1A1 (guanylate cyclase 1 soluble subunit alpha 1)
- HACD3 (3-hydroxyacyl-CoA dehydratase 3)
- HERC5 (HECT and RLD domain containing E3 ubiquitin protein ligase 5)
- HIGD1A (HIG1 hypoxia inducible domain family member 1A)
- HLA-DQA1 (major histocompatibility complex, class II, DQ alpha 1)
- HMGCS1 (3-hydroxy-3-methylglutaryl-CoA synthase 1)
- IFIT1 (interferon induced protein with tetratricopeptide repeats 1)
- IL1RN (interleukin 1 receptor antagonist)
- KIF20A (kinesin family member 20A)
- KRT5 (keratin 5)
- KRT6B (keratin 6B)
- LBR (lamin B receptor)
- LPL (lipoprotein lipase)
- MAOB (monoamine oxidase B)
- MAPK6 (mitogen-activated protein kinase 6)
- MARCKS (myristoylated alanine rich protein kinase C substrate)
- MCM4 (minichromosome maintenance complex component 4)
- MMP7 (matrix metallopeptidase 7)
- MOXD1 (monooxygenase DBH like 1)
- MYBL2 (MYB proto-oncogene like 2)
- NDN (necdin, MAGE family member)
- NFIB (nuclear factor I B)
- NPY1R (neuropeptide Y receptor Y1)
- NREP (neuronal regeneration related protein)
- NUP93 (nucleoporin 93)
- OPHN1 (oligophrenin 1)
- PARP2 (poly(ADP-ribose) polymerase 2)
- PDLIM3 (PDZ and LIM domain 3)
- PDZK1 (PDZ domain containing 1)
- PGAM1 (phosphoglycerate mutase 1)
- PITX1 (paired like homeodomain 1)
- PLAC8 (placenta associated 8)
- PLK1 (polo like kinase 1)
- PMAIP1 (phorbol-12-myristate-13-acetate-induced protein 1)
- PROM1 (prominin 1)
- QDPR (quinoid dihydropteridine reductase)
- RBP1 (retinol binding protein 1)
- S100A2 (S100 calcium binding protein A2)
- SNRPA1 (small nuclear ribonucleoprotein polypeptide A')
- SOBP (sine oculis binding protein homolog)
- SPON1 (spondin 1)
- SYNM (synemin)
- TGFBR3 (transforming growth factor beta receptor 3)
- TMEM47 (transmembrane protein 47)
- TMPO (thymopoietin)
- TPM1 (tropomyosin 1)
- TPX2 (TPX2 microtubule nucleation factor)
- TSPYL5 (TSPY like 5)
- TUBB2A (tubulin beta 2A class IIa)
